Gene list: mifepristone-7183
Species: Homo sapiens
Database: Harmonizome dataset CMAP Signatures of Differentially Expressed Genes for Small Molecules
Set type: small molecule perturbation
Association: gene-small molecule associations by differential expression of gene following small molecule perturbation
Measurement: gene expression by microarray

Increased expression (99):
- ACTR8 (actin related protein 8)
- ADGRA2 (adhesion G protein-coupled receptor A2)
- AKR1C1 (aldo-keto reductase family 1 member C1)
- ANKMY1 (ankyrin repeat and MYND domain containing 1)
- AQP3 (aquaporin 3 (Gill blood group))
- ATP6V1G2 (ATPase H+ transporting V1 subunit G2)
- BLTP1 (bridge-like lipid transfer protein family member 1)
- BLVRA (biliverdin reductase A)
- CASP3 (caspase 3)
- CCNG2 (cyclin G2)
- CD44 (CD44 molecule (IN blood group))
- CDC25C (cell division cycle 25C)
- CDH17 (cadherin 17)
- CDK3 (cyclin dependent kinase 3)
- CEACAM3 (CEA cell adhesion molecule 3)
- CEACAM5 (CEA cell adhesion molecule 5)
- CFLAR (CASP8 and FADD like apoptosis regulator)
- CNOT9 (CCR4-NOT transcription complex subunit 9)
- COPA (coat protein complex I subunit alpha)
- CSTA (cystatin A)
- CYP1A2 (cytochrome P450 family 1 subfamily A member 2)
- DCTN1 (dynactin subunit 1)
- DDIT3 (DNA damage inducible transcript 3)
- DDIT4 (DNA damage inducible transcript 4)
- DHRS2 (dehydrogenase/reductase 2)
- DIMT1 (DIM1 rRNA methyltransferase and ribosome maturation factor)
- DNAJA4 (DnaJ heat shock protein family (Hsp40) member A4)
- ELL2 (elongation factor for RNA polymerase II 2)
- EMC1 (ER membrane protein complex subunit 1)
- ERAP1 (endoplasmic reticulum aminopeptidase 1)
- FAS (Fas cell surface death receptor)
- FCF1 (FCF1 rRNA-processing protein)
- GAMT (guanidinoacetate N-methyltransferase)
- HLA-DMA (major histocompatibility complex, class II, DM alpha)
- HLA-F (major histocompatibility complex, class I, F)
- HLCS (holocarboxylase synthetase)
- IFI35 (interferon induced protein 35)
- IFI6 (interferon alpha inducible protein 6)
- IFIT1 (interferon induced protein with tetratricopeptide repeats 1)
- IFITM1 (interferon induced transmembrane protein 1)
- INCENP (inner centromere protein)
- INPP5B (inositol polyphosphate-5-phosphatase B)
- IRF9 (interferon regulatory factor 9)
- ISG15 (ISG15 ubiquitin like modifier)
- KLHL25 (kelch like family member 25)
- LAIR2 (leukocyte associated immunoglobulin like receptor 2)
- LIG4 (DNA ligase 4)
- LMAN1 (lectin, mannose binding 1)
- LZTFL1 (leucine zipper transcription factor like 1)
- MAX (MYC associated transcriptional regulator X)
- MBD3 (methyl-CpG binding domain protein 3)
- MBNL2 (muscleblind like splicing regulator 2)
- MID2 (midline 2)
- MPPE1 (metallophosphoesterase 1)
- NEAT1 (nuclear paraspeckle assembly transcript 1)
- NUPR1 (nuclear protein 1, transcriptional regulator)
- OAS1 (2'-5'-oligoadenylate synthetase 1)
- OAS3 (2'-5'-oligoadenylate synthetase 3)
- OVOL1 (ovo like transcriptional repressor 1)
- PGAP3 (post-GPI attachment to proteins phospholipase 3)
- PMAIP1 (phorbol-12-myristate-13-acetate-induced protein 1)
- PTPN21 (protein tyrosine phosphatase non-receptor type 21)
- PTPRCAP (protein tyrosine phosphatase receptor type C associated protein)
- RCHY1 (ring finger and CHY zinc finger domain containing 1)
- RHOQ (ras homolog family member Q)
- RIGI (RNA sensor RIG-I)
- RIN2 (Ras and Rab interactor 2)
- RPS6KA5 (ribosomal protein S6 kinase A5)
- RRN3P1 (RRN3 pseudogene 1)
- SAMD9 (sterile alpha motif domain containing 9)
- SENP5 (SUMO specific peptidase 5)
- SETD4 (SET domain containing 4)
- SIK2 (salt inducible kinase 2)
- SKP2 (S-phase kinase associated protein 2)
- SLC1A4 (solute carrier family 1 member 4)
- SLC35A2 (solute carrier family 35 member A2)
- SLC7A11 (solute carrier family 7 member 11)
- SNAPC2 (small nuclear RNA activating complex polypeptide 2)
- SORT1 (sortilin 1)
- SP110 (SP110 nuclear body protein)
- STAT1 (signal transducer and activator of transcription 1)
- TACC1 (transforming acidic coiled-coil containing protein 1)
- TFDP2 (transcription factor Dp-2)
- TFPI (tissue factor pathway inhibitor)
- TK2 (thymidine kinase 2)
- TMC6 (transmembrane channel like 6)
- TNFRSF10B (TNF receptor superfamily member 10b)
- TSC22D3 (TSC22 domain family member 3)
- TXNIP (thioredoxin interacting protein)
- USP7 (ubiquitin specific peptidase 7)
- VEGFA (vascular endothelial growth factor A)
- VIPR2 (vasoactive intestinal peptide receptor 2)
- VPS13B (vacuolar protein sorting 13 homolog B)
- WDR76 (WD repeat domain 76)
- ZC3H7B (zinc finger CCCH-type containing 7B)
- ZER1 (zyg-11 related cell cycle regulator)
- ZFP36L2 (ZFP36 like 2 zinc finger CCCH-type)
- ZMYND8 (zinc finger MYND-type containing 8)
- ZNF573 (zinc finger protein 573)

Decreased expression (100):
PYGB LOXL1 SUV39H1 EHHADH GUCY1B2 GNL1 METTL25B HSPA2 SMYD5 CNKSR1 NCAM2 BRPF1 OGFRL1 RNF31 VGF SUZ12P1 JMJD4 DAPP1 RNF126P1 MXD3 ARL15 KCNN4 MAP9 AXIN1 NDRG4
PPP1R13L MMP15 KCNF1 THAP7 UBXN6 VPS33A FAAP100 SH2B2 GIT1 XRCC3 ZNF219 SETD6 KRT8P12 SNHG3 FAM86C1P CIAO3 WARS2 GAN UBE2O GTF2A1 SLC4A2 ARHGAP45 RAPGEFL1 SLC9A1 NMRK1
FKBP14 RHBDF2 SLC12A8 ARHGEF5 MED15 COPS7B EPHA2 ZNF778 FAAP24 GLI3 RIBC2 HAUS6 RPP25 TUBA3C WDR6 SPSB1 B4GALT2 KLHL36 CEP97 TLR5 MRPL44 CYP26A1 FBXL6 NDRG1 MYBBP1A
FOSL1 ACTR3B CNGB3 PLEKHO1 MATK AEN IPO8 LYL1 RAB5B NOL6 CEBPZ ZMYM3 SNX15 CIC MAST3 FPGS TCTA NOTCH1 EFHD2 PPIP5K1 MAP1S BBS7 BTBD2 DSPP SLCO4A1
